Organism: Homo sapiens
Source: Harmonizome dataset Tahoe Therapeutics Tahoe 100M Perturbation Atlas
Set type: drug perturbation
Association: gene-drug perturbation associations by differential expression of gene following drug perturbation
Measurement: gene expression by RNA-seq

Increased expression (100):
- HSP90B1 (heat shock protein 90 beta family member 1)
- ELL2 (elongation factor for RNA polymerase II 2)
- EFNA5 (ephrin A5)
- PABPC1 (poly(A) binding protein cytoplasmic 1)
- PSD3 (pleckstrin and Sec7 domain containing 3)
- PDE10A (phosphodiesterase 10A)
- PRELID2 (PRELI domain containing 2)
- RPS8 (ribosomal protein S8)
- MYOF (myoferlin)
- HSP90AB1 (heat shock protein 90 alpha family class B member 1)
- TRIO (trio Rho guanine nucleotide exchange factor)
- HSPA5 (heat shock protein family A (Hsp70) member 5)
- AKAP9 (A-kinase anchoring protein 9)
- EIF1 (eukaryotic translation initiation factor 1)
- SND1 (staphylococcal nuclease and tudor domain containing 1)
- RAB7A (RAB7A, member RAS oncogene family)
- IGFBP3 (insulin like growth factor binding protein 3)
- PRKCA (protein kinase C alpha)
- MT2A (metallothionein 2A)
- FLNB (filamin B)
- GBE1 (1,4-alpha-glucan branching enzyme 1)
- PTK2 (protein tyrosine kinase 2)
- ADAMTS6 (ADAM metallopeptidase with thrombospondin type 1 motif 6)
- JMJD1C (jumonji domain containing 1C)
- VIM (vimentin)
- OGA (O-GlcNAcase)
- CDH13 (cadherin 13)
- GRB10 (growth factor receptor bound protein 10)
- SETD5 (SET domain containing 5)
- DCBLD2 (discoidin, CUB and LCCL domain containing 2)
- VMP1 (vacuole membrane protein 1)
- WAC (WW domain containing adaptor with coiled-coil)
- AKAP13 (A-kinase anchoring protein 13)
- ARID4B (AT-rich interaction domain 4B)
- BPTF (bromodomain PHD finger transcription factor)
- ANKRD11 (ankyrin repeat domain 11)
- ASPH (aspartate beta-hydroxylase)
- ERC2 (ELKS/RAB6-interacting/CAST family member 2)
- NAV2 (neuron navigator 2)
- SEMA3A (semaphorin 3A)
- PLOD2 (procollagen-lysine,2-oxoglutarate 5-dioxygenase 2)
- FNDC3B (fibronectin type III domain containing 3B)
- SMYD3 (SET and MYND domain containing 3)
- NCOR1 (nuclear receptor corepressor 1)
- SPAG9 (sperm associated antigen 9)
- AKAP12 (A-kinase anchoring protein 12)
- PRRC2C (proline rich coiled-coil 2C)
- TSC22D2 (TSC22 domain family member 2)
- RPL5 (ribosomal protein L5)
- ANKRD17 (ankyrin repeat domain 17)
- ROBO2 (roundabout guidance receptor 2)
- HLA-A (major histocompatibility complex, class I, A)
- MAML3 (mastermind like transcriptional coactivator 3)
- NFAT5 (nuclear factor of activated T cells 5)
- RUNX1 (RUNX family transcription factor 1)
- RICTOR (RPTOR independent companion of MTOR complex 2)
- LRBA (LPS responsive beige-like anchor protein)
- HSP90AA1 (heat shock protein 90 alpha family class A member 1)
- CD55 (CD55 molecule (Cromer blood group))
- RTN4 (reticulon 4)
- DST (dystonin)
- CTNNA1 (catenin alpha 1)
- EPB41L3 (erythrocyte membrane protein band 4.1 like 3)
- NAMPT (nicotinamide phosphoribosyltransferase)
- RPL12 (ribosomal protein L12)
- RPL15 (ribosomal protein L15)
- TAF1D (TATA-box binding protein associated factor, RNA polymerase I subunit D)
- PCBP3 (poly(rC) binding protein 3)
- IQGAP1 (IQ motif containing GTPase activating protein 1)
- PDE4D (phosphodiesterase 4D)
- KMT2E (lysine methyltransferase 2E (inactive))
- ENO1 (enolase 1)
- RPS12 (ribosomal protein S12)
- RORA (RAR related orphan receptor A)
- TTC3 (tetratricopeptide repeat domain 3)
- RBM39 (RNA binding motif protein 39)
- NALF1 (NALCN channel auxiliary factor 1)
- ARIH1 (ariadne RBR E3 ubiquitin protein ligase 1)
- MED13 (mediator complex subunit 13)
- ZCCHC7 (zinc finger CCHC-type containing 7)
- ERRFI1 (ERBB receptor feedback inhibitor 1)
- HNRNPC (heterogeneous nuclear ribonucleoprotein C)
- PKM (pyruvate kinase M1/2)
- APLP2 (amyloid beta precursor like protein 2)
- TMSB10 (thymosin beta 10)
- ANKRD28 (ankyrin repeat domain 28)
- SEC31A (SEC31 homolog A, COPII component)
- P3H2 (prolyl 3-hydroxylase 2)
- RABGEF1 (RAB guanine nucleotide exchange factor 1)
- NSMCE2 (NSE2 SUMO ligase component of SMC5/6 complex)
- EEF2 (eukaryotic translation elongation factor 2)
- ASH1L (ASH1 like histone lysine methyltransferase)
- ZFAND3 (zinc finger AN1-type containing 3)
- RBM25 (RNA binding motif protein 25)
- PTPRN2 (protein tyrosine phosphatase receptor type N2)
- SLC38A1 (solute carrier family 38 member 1)
- ITPR2 (inositol 1,4,5-trisphosphate receptor type 2)
- GLIS3 (GLIS family zinc finger 3)
- YWHAE (tyrosine 3-monooxygenase/tryptophan 5-monooxygenase activation protein epsilon)
- ERO1A (endoplasmic reticulum oxidoreductase 1 alpha)

Decreased expression (100):
FN1, TPT1, MMAB, EGFR, COL5A2, RNF213, SLC2A3, MAML2, CAMKMT, HERC4, SGIP1, LOC102724023, PTPRM, ARHGAP12, MBD5, LMO7, EXT1, PRKG1, ITGB1, NAP1L1, GPC6, MYO1E, FRMD5, ZNF292, NPAS2,
TAS2R14, CCNI, PHLDA1, KIF5B, RPL26, JARID2, DSCAM, PTPN12, NIPBL, B2M, RIGI, SLC38A2, RPLP1, PPFIA1, ZSWIM6, CALR, TXNIP, GNPDA1, HNRNPA2B1, STAT3, SQSTM1, SP100, ARID2, STK24, SERPINE1,
RAD51B, ARID1B, AP3B1, BTAF1, SOD2, RPL35A, UBE2D3, FAM107B, BMERB1, PCBP2, PDLIM5, LRRFIP1, CALU, NF1, COL6A3, KDM4C, DOCK4, PTPRG, LMNA, NABP1, TBC1D22A, GOLGA4, YWHAZ, MBNL2, MACF1,
MMP12, GMDS, HIVEP2, RPS6, PGK1, NKD1, IMMP2L, HDLBP, PUM2, GAPDH, MYCBP2, RPS24, CNKSR3, CLIP2, ANO6, ADARB2, NUFIP2, FBXW7, PTMA, FNDC3A, NDRG1, STAG2, SRRM2, AGAP1, CPEB4

Gene list: Nafamostat (mesylate)_NCI-H596
Nafamostat (mesylate) perturbation in NCI-H596 cell line (Tahoe Therapeutics)
